Gene set: A549 TRAMETINIB 1ΜM 24H
Species: Homo sapiens
Database: Enrichr library Sciplex Drug Perturbation Signatures 2025
Set type: genes differentially expressed after treatment with a drug or compound
Resource: https://jaspar.elixir.no/

Up-regulated or higher (500):
ABCC4, ABHD12, ABHD2, ABHD3, ABLIM1, ACACA, ACTN4, ACYP2, ADAM10, ADAM17, ADAM32, ADAM9, AFF1, AGAP1, AGFG1, AGTPBP1, AHNAK, AHNAK2, AK1, AKAP13, AKAP9, AKR1C1, AKR1C2, ALCAM, ALDH1A1,
ALDH3B1, ALPK2, AMOTL1, ANKRD29, ANXA1, ANXA11, ANXA2, ANXA8L1, AOPEP, AP1S3, AREG, ARHGAP21, ARHGAP24, ARHGAP42, ARHGAP5, ARHGEF12, ARHGEF3, ARL15, ARPP19, ARRB1, ATG10, ATP2A2, ATP8B1, ATP9A, ATXN10,
ATXN7L1, B4GALT1, B4GALT5, BANK1, BASP1, BAZ1A, BAZ2B, BCAS1, BCAS3, BFAR, BNC2, BTRC, C1S, C5AR1, CA12, CAB39, CADM2, CALM1, CAMK1D, CAMK2D, CAPN2, CARMIL1, CATSPERB, CAVIN1, CCDC80,
CDC42BPB, CDK6, CEMIP2, CEP112, CERS6, CHD3, CHD9, CHORDC1, CLCN3, CLEC16A, CLIP1, CLIP2, CLIP4, CLMN, CLSTN1, CNTN1, COL4A3, COL4A4, CORO2A, CP, CSNK1D, CTIF, CTSS, CXCL5, CYBC1,
CYP20A1, CYTH3, DAPK1, DARS1, DCAF10, DCAF6, DCBLD2, DCDC2, DENND11, DENND4C, DGKH, DHCR7, DHRS3, DIAPH1, DIAPH2, DLG5, DNAAF9, DNM2, DPYD, DSCAM, DSPP, DSTN, EEA1, EIF3H, ELF3,
ELOF1, ENAH, EPB41, EPB41L1, EPB41L4A, EPS15L1, ESCO1, ESYT2, ETS2, EVI5, EXOC6B, EYA4, EZR, FA2H, FAM222B, FBXL2, FBXL20, FBXW4, FGA, FGD4, FGD6, FGG, FLII, FLNA, FLNB,
FLVCR1, FMN1, FMNL2, FNDC3A, FOXP1, FRK, FRMD5, FSTL3, FUT8, FZR1, GAB2, GATAD2B, GBE1, GCLC, GCLM, GCNT2, GIPC1, GK5, GLCE, GLIS3, GNPDA1, GPATCH2, GPC6, GPR39, GPRC5A,
GPRC5B, GPX2, GRAMD1A, GRB2, GRIN2B, GSK3B, GSN, GTF2I, GTF2IRD1, HAVCR1, HDHD3, HEATR5A, HECTD4, HERC4, HIF1A, HKDC1, HNF1A, HNF1B, HOOK3, HPGD, HSPB1, IBTK, IGF1R, IGFBP2, IL1R1,
IL6R, IMMP2L, IPMK, IQCK, ITCH, ITGAV, JAK1, KIAA0319, KIAA0319L, KLF6, KLF7, KMT2C, KRT18, KRT19, KRT7, KRT8, KRT81, KSR1, LACTB2, LAMA4, LASP1, LATS2, LGALS3BP, LGSN, LHFPL2,
LINGO2, LLGL2, LMNA, LMNB2, LPIN1, LRBA, LRRFIP1, LTBP1, LTBP4, LUZP1, LYST, MAGI3, MAP4, MAP7, MAPKAP1, MB21D2, MBNL1, MBNL2, MCU, MEF2D, MEGF9, MELTF, METTL15, MGLL, MGST1,
MICAL3, MICU1, MISP, MLLT3, MLPH, MLXIP, MPRIP, MROH1, MRTFA, MSI2, MTCL2, MUC16, MVP, MXD4, MYADM, MYL6, MYLK, MYO18A, MYO1B, MYO1E, MYOCD, MYOF, NAV2, NBEA, NBEAL1,
NBR1, NCKAP5, NDRG1, NEDD4L, NFX1, NINL, NLK, NPC1, NR3C1, NR5A2, NSMCE2, NUMB, OSBPL1A, PACS1, PAFAH1B1, PALLD, PARD3, PARD3B, PARD6B, PAWR, PCDH9, PCNX2, PCNX4, PDCD4, PDE3A,
PDE7A, PDXK, PDZD8, PELI2, PFKFB3, PGM2L1, PHC3, PHF14, PHF20, PHLDB2, PHLPP1, PIAS1, PICALM, PIP4K2A, PIP5K1A, PLAAT3, PLCH1, PLEKHA7, PLPP1, PLXNB2, POF1B, PPM1B, PPP2R5E, PPP4R3B, PPP6R2,
PRDX1, PRKAG2, PRKAR2A, PRKCSH, PRNP, PSME4, PTBP3, PTEN, PTK2, PTOV1, PTP4A1, PTPN21, PTPRF, PTPRJ, PTPRK, PTPRM, PXDN, R3HDM2, RAB1A, RAB27B, RARB, RARRES1, RASAL2, RASSF6, RBCK1,
RBM47, RBPMS, RDX, REEP5, REV3L, RHOA, RNF115, RNF121, RNF13, RNF130, RNF149, RNF43, ROCK2, RPS6KA5, RPSA, RUNX1, RUSC2, S100A10, S100A6, SAMD4A, SANBR, SBF2, SCARB1, SCN9A, SEC31A,
SEPTIN7, SEPTIN9, SERPINE1, SESTD1, SETD5, SGPP1, SH3KBP1, SHTN1, SKAP2, SLC22A3, SLC25A3, SLC35D2, SLC38A7, SLC41A2, SLC44A1, SLC5A11, SLC7A6, SLC7A7, SLMAP, SMAGP, SMG1, SMIM14, SMURF1, SNTB1, SP100,
SPATS2L, SPPL2A, SPTBN1, SREBF2, SRGAP1, SRSF4, SSBP2, STAT3, STAT5B, STK38, STRN3, STX16, STX17, STX8, SUCLG2, SUMF2, SWAP70, SYNE2, SYNJ2, SYNPO, SYT1, TAGLN2, TANC1, TAOK3, TAPBP,
TBL1XR1, TCP11L1, TFDP2, TGFB2, TJP1, TKT, TLE5, TM4SF20, TMCC1, TMEM117, TMEM164, TMEM165, TMEM178B, TMEM41B, TMOD3, TNFAIP8, TNS3, TP63, TPD52, TRA2A, TRAM1, TRERF1, TRIML2, TRIO, TRIP4,
TRUB2, TSKU, TTC7A, TXNDC11, TXNRD1, UACA, UBAP1, UBAP2, UBE2D2, UBE2H, UBE2R2, UBL3, UBTD2, UGCG, UGDH, ULK1, UNC13B, USP32, USP9X, USP9Y, UTY, VEZT, VGLL4, VIM, VIRMA,
VPS13A, VPS13C, VRK2, WDFY1, WDR70, WRN, YEATS2, ZBTB20, ZBTB38, ZBTB7A, ZFAND3, ZFHX3, ZFX, ZKSCAN1, ZMIZ1, ZNF207, ZNF236, ZNF248, ZNF33B, ZNF367, ZNF609, ZNF652, ZNF821, ZNFX1, ZSWIM6

Down-regulated or lower (500):
ABCC1, ABCC2, ABCC3, ABTB3, ACER3, ACLY, ACSL3, ADGRA3, ADGRG6, AGO2, AGO3, AGR2, AKR1B10, ALDH3A1, ANAPC5, ANKRD17, ANKRD44, ANO6, ANTXR1, AP2B1, APP, APTX, AQR, ARHGAP11B, ARHGAP12,
ARHGAP18, ARHGAP26, ARHGEF28, ARIH1, ARL4C, ASPH, ASPM, ATAD2, ATAD5, ATE1, ATM, ATP1B3, ATP2B1, AVL9, AVPI1, BAIAP2L1, BAZ1B, BCL2L1, BCLAF1, BHLHE40, BICC1, BIRC6, BMPR1B, BPTF, BRCA1,
BRI3BP, BSG, CACNA1D, CACNA2D1, CALR, CALU, CANX, CCDC138, CCDC88A, CCDC91, CCND1, CCND3, CCNI, CCT4, CD44, CDC27, CDC42BPA, CEACAM6, CENPF, CENPP, CHD8, CHST11, CKAP4, CLDN2, CLTC,
CLU, CMSS1, CNOT10, CNTNAP3, CNTNAP3B, COA1, COX8A, CPLX2, CPNE8, CPT1A, CSE1L, CSNK2A2, CTSD, CUX1, CYB5B, CYP24A1, CYRIB, DDB2, DDX10, DDX46, DDX56, DENND1A, DIAPH3, DKK1, DMXL2,
DNAJC22, DNM1, DNMT1, DOCK4, DOCK5, DOCK9, DSG2, DTL, DUSP16, DUSP4, ECT2, EDN1, EEF1D, EEF2, EFNA5, EGLN1, EIF2S3, EIF3A, EIF4B, ELMO1, EML4, ENO1, EP400, EPAS1, EPC2,
EPHX1, ERC2, ERCC6L2, ERRFI1, ESF1, ETF1, EVA1C, EXOC6, EXT1, FADS2, FAF2, FAM107B, FANCA, FANCC, FANCI, FAT1, FCGBP, FGFR1, FILIP1, FN1, FNDC3B, FOSL1, FOXK1, FOXK2, FRMD3,
FTH1, FTL, FTO, G3BP1, GABRB3, GALNT10, GALNT15, GAPDH, GART, GCFC2, GGA2, GLG1, GLI2, GNAQ, GPCPD1, GPHN, GRAMD1B, GSR, GSTCD, HACD3, HDAC4, HDLBP, HERC2, HIP1, HIPK2,
HJURP, HM13, HNRNPA2B1, HNRNPC, HNRNPU, HNRNPUL1, HOMER2, HSP90AA1, HSP90AB1, HSP90B1, HSPA9, HSPD1, IARS1, IER3, IFT81, IGFBP4, IGSF11, IKBIP, IPO7, IPO9, IQGAP1, IQGAP2, IRS2, ITGA3, ITGB5,
JAG1, JUP, KIF18A, KIF18B, KIFC3, KLHDC10, KMT2A, KNTC1, KPNB1, KYNU, LAMB1, LARS1, LDHA, LGR4, LIMCH1, LIPH, LMAN2, LMBR1, LOC112694756, LPGAT1, LPP, LRIF1, LRMDA, LRP10, LRP8,
LRPPRC, LUC7L, MACROD2, MAGT1, MAML3, MAP1B, MAP3K20, MAP4K4, MAPK1IP1L, MBTD1, MDM2, MED13L, MED29, MKI67, MKLN1, MORC4, MORF4L1, MPG, MRPS34, MTFMT, MTHFD1L, MTUS1, MUC5AC, MUC5B, MYO10,
MYO19, NAP1L1, NCAPD2, NCEH1, NCOA3, NCOA7, NCOR1, NEDD4, NEDD9, NEO1, NETO2, NF1, NFAT5, NFIA, NFIB, NHS, NHSL1, NOP58, NOSTRIN, NPAS2, NQO1, NR4A1, NR6A1, NRCAM, NRG1,
NRP1, NTN4, NUFIP2, OGA, ORAI2, OSBP, OSMR, P3H4, P4HB, PABPC1, PAPPA, PAQR5, PBX1, PCCA, PCDHB16, PCSK5, PCYOX1, PDE10A, PDE4B, PDE4D, PDE7B, PDE8A, PDIA4, PDIA6, PDK4,
PDLIM5, PFN1, PHIP, PITPNC1, PKM, PKP4, PLD5, PLEC, PLEKHA6, PLOD2, PM20D1, PMEPA1, PNPT1, POC1B, POLA1, POLR2A, POM121, PON2, PPIB, PPP4R3A, PRAG1, PRC1, PRG2, PRKCA, PRKDC,
PRKRIP1, PROCR, PRPF38B, PRPF8, PRRC2C, PRSS23, PSD3, PSMC4, PSMD14, PTPN12, PTPN3, PTPRG, PTRH2, PUS7, QRICH1, R3HDM1, RAD51B, RAP1B, RBFOX3, RBL1, RBM39, RBMS1, RERE, RFWD3, RHOBTB1,
RICTOR, RNF145, RNF213, RORA, RPH3AL, RPL11, RPL13A, RPL15, RPL19, RPL23A, RPL27, RPL29, RPL32, RPL37, RPL4, RPLP0, RPN1, RPS11, RPS19, RPS2, RPS6KA3, RPS9, RPTOR, RRBP1, RSL1D1,
RTTN, SCAI, SELENOI, SEMA3A, SENP6, SEPTIN10, SERPINA2, SETBP1, SF3B3, SH3D19, SH3PXD2A, SHANK2, SHLD1, SIN3A, SINHCAF, SIPA1L3, SKA2, SKIL, SLC12A2, SLC1A5, SLC23A1, SLC35F3, SLC38A1, SLC38A10, SLC38A2,
SLC39A11, SLC3A2, SLC4A7, SLC6A6, SLC7A11, SMAD6, SMARCA1, SMC4, SMCHD1, SMG6, SMOX, SMYD3, SND1, SNRPB, SOCS5, SPIDR, SPRED1, SPRED2, SSH1, SSR1, SSR3, ST6GAL2, STK32B, STT3B, SVIL,
TACC1, TACC2, TAF3, TASOR2, TBC1D14, TBC1D8, TBL1X, TCERG1, TCF7L2, TENT4B, TESC, TFPI, TGFB1, TGFBR2, TGOLN2, THADA, THSD4, THSD7A, TLN2, TM4SF1, TMBIM6, TMEM120B, TMEM245, TNFRSF10B, TNFSF15,
TNPO1, TNRC18, TNS4, TOP2A, TOPBP1, TPI1, TPM4, TPR, TPT1, TRAP1, TRAPPC9, TRIM28, TRIM37, TSPAN14, TSPAN4, TTC17, TTLL10, TUBA1B, TUBA1C, UBASH3B, UBE2O, UBE3C, UBL4A, UBR4, UGGT1,
UNC13A, UNK, UTP14C, UTRN, VCAN, VCP, VMP1, VPS72, VTI1A, WDR43, WDR62, WNK1, WWC1, WWOX, WWP1, XPO1, XPO7, XRCC5, YAP1, YWHAE, ZC3HAV1, ZMAT4, ZNF638, ZNRF3, ZRANB3
